Organism: Homo sapiens
Source: Harmonizome dataset Tahoe Therapeutics Tahoe 100M Perturbation Atlas
Set type: drug perturbation
Association: gene-drug perturbation associations by differential expression of gene following drug perturbation
Measurement: gene expression by RNA-seq

Increased expression (100):
DNAJC15, INTS6, HSP90B1, CYP3A5, BTBD9, SPTBN1, MYH9, HSPA5, SNTB1, LRCH1, PLSCR2, HCN1, PARP14, PRELID2, RNF213, HDLBP, SMAD3, EFNB2, ERRFI1, AHNAK, B4GALT5, MBNL2, SHB, RUNX1, ELOF1,
CHST11, CTNNA1, UBR5, STK24, CTNND1, NRIP1, H1-0, HNRNPA2B1, ARGLU1, RNF43, MCTP2, DSCAM, EREG, SERINC5, IGF1R, SP100, ANKRD10, SIPA1L2, DSPP, VPS37B, TM9SF2, NCOA3, PPARGC1A, NKD1, LMO7,
PCK1, VCL, TOX3, SCD, MAN1A1, LURAP1L, TOP2A, DNAJC3, FZR1, UTRN, GSK3B, PHF3, PDIA4, MBD5, PPP6R3, KLF5, MED13, SBF2, USP9X, TBPL1, ARHGAP32, CTBP2, EHF, RASSF6, ZSWIM6,
ACTN4, ENOX1, ATXN1, EXOC4, OAS1, DOCK1, CANX, ASPH, SPTAN1, SUCO, FOXP1, YAP1, GOLGA2, PDK3, DDX5, CUL3, IFNGR1, KMT2C, DIAPH3, STARD4, LNPEP, GBE1, NAALADL2, ZC3H11A, LNX1

Decreased expression (100):
B2M, LYZ, GAPDH, EGR1, HLA-B, FTH1, LCN2, PTMA, C6orf132, RAB7A, TMC5, IGFBP3, POTEF, FOS, PLA2G2A, NDRG1, LOC102724023, FTL, IFI27, ERBIN, TPT1, SLC38A1, ERO1A, EPS8, RPS6,
ZMYND8, RPL35A, STAT3, MX1, TMSB10, HSP90AA1, EZR, IFI6, NT5C3A, AREG, HLA-A, CSTB, EIF2AK2, IFITM3, UBC, DSTN, N4BP2L2, EPSTI1, S100A6, MT2A, MCL1, VDAC1, WDR45B, ZNF609, CST3,
ACBD3, SYNE2, HSPA9, VEGFA, RPL34, SCARB1, POMP, CCNL1, ERC2, DIAPH1, RPS8, ACTG1, SEC31A, HM13, NEDD9, S100A9, EFHD2, RPS19, ZNF292, PHLDA1, BLZF1, RPLP1, POLR2A, ZFP36L1, JUN,
PITPNC1, RPLP0, PTGR1, PERP, TFF3, ITPKC, SPATA13, RPS6KA3, GCC2, RPS13, FOSB, ATF4, XDH, UGCG, MAP3K5, P4HB, RPL37A, RPS27, KHDRBS1, HLA-C, KPNB1, ANKRD12, FHL2, YBX3, CLDN4

Set: Lopinavir_COLO 205
Lopinavir perturbation in COLO 205 cell line (Tahoe Therapeutics)
